# Expression In VUB01 Vs VUB03 MPCs GSE7177

Organism: Homo sapiens
Source: Enrichr library HDSigDB Human 2021
Set type: gene signatures collected for Huntington's disease research
Resource: https://www.hdinhd.org/

Genes (161):
TSHZ3, HMG20B, ORMDL1, CCDC82, STYX, DPF2, QRSL1, CERS6, ZNF800, GFM1, UPF3A, DUSP16, ZBTB8A, RTL8A, PIR, PHOSPHO2, ITGB1, PSPH, FERMT2, GSPT2, UBQLN2, ZXDA, ANAPC10, KMT2C, FLI1,
HEBP2, UQCRC1, IRX2, UBR5, MAGED1, L1CAM, ZXDB, OTUD5, RPS4X, OTUD6B, TUSC1, IDS, PPP1R2B, THSD4, NSMCE1, STX2, CMC4, XPO7, PAG1, NDUFB11, INPP5F, CRMP1, MFN1, EIF1AX, SELENON,
WLS, DNAJC15, NLGN4X, MAGT1, PEX13, ARPP19, RP9, SEC23B, B4GALT1, KLHL20, PJA1, RTL8B, NAPRT, TOB1, ZNF512, PKIB, NAP1L5, SASH1, CEP170, ZFAT, ALG10B, EDF1, GLOD4, PPP1R2P1, ZCCHC10,
RWDD2B, OXCT1, WARS2, KLC1, ADIPOR2, TDP2, CHURC1, TRIM58, RAB9A, PALB2, AMMECR1, BDP1, ABHD10, RPS26, SPTY2D1, ALG10, MTMR10, TXLNG, COX7B, SEPTIN11, IMPA1, GNE, WDR90, TAB3, SSR3,
PHIP, PLEKHF2, THOC2, RBPJ, METTL21A, MEG3, MED30, BRD1, EXOC5, DDX3Y, ZFP1, EIF3J, KDM5D, ABCD1, POLR3C, PLS1, SRPK2, ZNF217, TFCP2, SUDS3, EIF1AY, NLGN4Y, AASDHPPT, MOB4, SMU1,
PPP1R2, RTL8C, WDR47, GLA, FXYD5, PPIL4, GYPC, NHLRC2, METTL4, ZNF880, DUS4L, SRR, REEP3, SYNE1, ITGB1BP1, EHD2, BAX, PPP1CB, AREL1, USP9Y, IAH1, RPS26P11, CTNNA1, DOCK11, MED1,
MUC3B, ZNF878, PPP2CB, STT3A, MUC3A, ANKRD27, TTC32, MTMR2, PGGT1B, CGGBP1, RAD23B

Study: GSE7177
